# CPC014 PC3 6H-a3145-10.0

Organism: Homo sapiens
Source: Enrichr library LINCS L1000 Chem Pert
Set type: genes differentially expressed after treatment with a drug or compound
Resource: https://clue.io/

Up-regulated or higher (11):
- COPS7B (COP9 signalosome subunit 7B)
- COPS8 (COP9 signalosome subunit 8)
- FAM131B (family with sequence similarity 131 member B)
- IMPDH1 (inosine monophosphate dehydrogenase 1)
- JADE2 (jade family PHD finger 2)
- MMP1 (matrix metallopeptidase 1)
- OGT (O-linked N-acetylglucosamine (GlcNAc) transferase)
- PGAM1 (phosphoglycerate mutase 1)
- RTN3 (reticulon 3)
- TM9SF1 (transmembrane 9 superfamily member 1)
- ZNF329 (zinc finger protein 329)

Down-regulated or lower (14):
- ATP6V0A2 (ATPase H+ transporting V0 subunit a2)
- ITGB5 (integrin subunit beta 5)
- BABAM2 (BRISC and BRCA1 A complex member 2)
- CTNND1 (catenin delta 1)
- HNRNPH2 (heterogeneous nuclear ribonucleoprotein H2)
- CSRP1 (cysteine and glycine rich protein 1)
- AKT3 (AKT serine/threonine kinase 3)
- ARID4B (AT-rich interaction domain 4B)
- REX1BD (required for excision 1-B domain containing)
- DAXX (death domain associated protein)
- HEMK1 (HemK methyltransferase 1, mitochondrial release factors N(5)-glutamine)
- CACNB1 (calcium voltage-gated channel auxiliary subunit beta 1)
- MYO10 (myosin X)
- CNTNAP1 (contactin associated protein 1)
